Organism: Homo sapiens
Source: Enrichr library LINCS L1000 Chem Pert Consensus Sigs
Set type: genes differentially expressed after treatment with a drug or compound
Resource: https://maayanlab.cloud/sigcom-lincs/#/Download

Up-regulated or higher (243):
ABCA1, ABCA2, ABCC3, ABLIM1, ACADVL, AFF1, AGR2, AGRN, AHR, AKAP9, AMIGO2, ANKRD10, ANXA4, APLP2, APOD, ARID5B, ATP9A, BASP1, BAZ2B, BIK, BTG1, C1RL, C2CD5, CALCOCO1, CAMK2N1,
CAMLG, CCNG2, CD55, CDIPT, CDK19, CDK5RAP3, CEACAM6, CFB, COLEC12, COQ8A, CRIP1, CST1, CST3, CTSA, CTSB, CTSF, CYTH1, DEPP1, DEPTOR, DNAJC12, DOCK9, DPYSL2, DST, DUSP4, DUSP6,
EFNA1, EIF3L, EIF4B, ERBB2, ERBB3, F13A1, F5, FAXDC2, FBN2, FCGRT, FN1, FOXN3, FOXO1, FOXO3, FOXO4, FRAT1, GABARAPL1, GAS1, GBP2, GNAS, GOLGA8A, GOLGA8H, GPR137B, GPX4, GRN,
GUSB, HBP1, HECA, HGSNAT, HNMT, HSD17B11, HSPG2, IFI27, IFI6, IFITM1, IGBP1, IGF1R, IL1R1, INSR, IRF9, IRS1, IRS2, ITGA3, ITGB4, ITGB5, JMJD1C, JUND, JUP, KLHDC2, KLHL24,
LDOC1, LETMD1, LGR4, LPIN2, LRP10, LTBP3, LXN, MARF1, MET, MFGE8, MGLL, MINDY1, MKRN1, MLPH, MNT, MTMR11, MUC5B, MVP, MXI1, MYC, MYO1D, MYO6, NAV2, NBR1, NCOA2,
NCOA3, NDRG1, NEDD9, NET1, NFKBIA, NOP53, NOTCH2NLA, NPDC1, NPEPL1, NPIPA1, NPIPB3, NRIP1, NT5E, NUMA1, NUPR1, OGT, OPN3, OPTN, ORAI3, OSBPL10, PAN2, PARP4, PBX1, PBXIP1, PCMTD2,
PDCD4, PDGFD, PDK2, PGLS, PIK3IP1, PIM1, PINK1, PLCB4, PLSCR4, PLXNA1, PLXNB2, PLXND1, PNRC1, POLD4, PTCH1, PTGIS, QPCT, R3HDM2, RAB40B, RAB5B, RALGDS, RARRES1, RASSF2, RERE, RIN2,
RNF103, RNMT, S100P, SAT1, SCD, SDCBP, SELENOP, SEMA3C, SEMA5A, SFXN3, SH3BGRL, SLC12A2, SLC24A3, SLC2A10, SLC35E2B, SLC38A10, SLC38A2, SMARCC2, SMPDL3A, SORL1, SOX4, SPATA20, SPSB3, SQSTM1, ST6GAL1,
STAT6, STON1, SYF2, SYT17, TAPBP, TFPI, TGM2, THBS3, TIPARP, TM4SF1, TMEM140, TNFAIP2, TNFSF10, TNIP1, TNS3, TPCN1, TPP1, TRANK1, TRAPPC6A, TRIB1, TSC2, TSC22D1, TSC22D3, TSPAN15, TST,
TXNIP, UBR2, USP9X, VAT1, VGLL4, VPS13B, VPS13C, VPS51, WDR13, WDR45, WDTC1, WEE1, XYLT1, YIPF3, YPEL5, ZFP36L2, ZMIZ1, ZNF217

Down-regulated or lower (248):
RAB5IF, TIMM8A, PTTG1, TDP1, CTPS1, FAM216A, NCBP1, AK1, CEP55, PSMA3, TPRKB, GTF2A2, TMPO, AURKA, SLC25A32, RFC5, ATP6V0B, SRSF7, VBP1, OIP5, RPL26L1, TMEM38B, NUP37, UCHL5, YME1L1,
GEMIN6, DEPDC1, ZWILCH, ARPC5L, PSAT1, PFDN2, DBF4, PEA15, LTF, SDC2, GLIPR1, TIMM10, KRT13, CDK1, MED27, POP4, PLK1, RRM2, TFRC, TRIP13, NCAPH, TRIAP1, PARP2, RFC2, PPIF,
MAGEA12, ATG101, EXO1, MRPL39, ME2, TIGAR, SRM, HAT1, PRMT1, MRPL3, MRPL17, SHQ1, NDUFAF4, IL13RA2, GYG1, DONSON, FEN1, MRPS12, POLR3B, PBK, LSM1, GABPB1, MPHOSPH6, PRPS1, MRPS11,
BTG3, MIS18A, PIMREG, POLR2D, CMC2, PIR, TFDP1, RAE1, ODC1, NXT1, SYNCRIP, DEF8, CCDC59, MOCS2, AP1S1, ITGAE, SKA1, CCNB2, HSPA4L, TIPIN, RPP40, KPNA2, MRPS7, MRPL35, PPAT,
PRC1, UTP11, YRDC, PEX3, SHCBP1, EIF4EBP1, COMMD8, CHORDC1, MKI67, PSMD12, NKX3-1, CDC25A, RPA3, NAT1, FKBP14, UBE2S, GCLM, PAK1IP1, TPX2, PSMC3, DLGAP5, NOC3L, CDCA3, RCAN1, S100A2,
GINS1, CENPX, ARL1, RPP30, POLR3K, RIOX2, POP5, RRP15, ECI2, PRPF4, MAGEA3, NUDT1, DTL, TIMM17A, EXOSC9, PCOLCE2, WDR3, HIGD1A, LMO4, CDC6, FABP5, TEX30, CFAP20, POLE3, MYBL2,
GLRX3, NDC1, RRS1, PITX1, BIRC5, PNO1, HSPA14, POLA2, MRPL42, CDKN3, CCDC86, VRK1, UCHL3, BAG2, NIP7, PAICS, RAD51C, EEF1E1, DSCC1, JPT1, POLR3G, HCCS, SSR1, CYCS, POLE2,
GINS2, SDHAF3, FABP6, RBP1, GLRX2, NDUFAB1, SNRPA1, IDH3A, HSPD1, NOP16, MAGEA6, RFC3, FASTKD1, KRT10, MAK16, PDSS1, COPS4, UMPS, CCNA2, LRRC59, SLC31A1, U2AF1, CDC20, CORO1C, TCF21,
PFN2, PPID, SPDL1, EXOSC4, EMC8, RANBP1, SACS, ELOC, GRPEL1, ETF1, SPC25, GAL, SRP72, CSRP2, SDF2L1, KIF20A, TUBG1, NOLC1, SEC13, SPAG5, MAD2L1, TSR1, EIF2B3, RPF1, FERMT2,
CKS2, AGPAT5, PSMD14, ELAVL1, MCM10, GOLT1B, LSM6, ABCE1, NUP155, JMJD6, DDX39A, GEMIN2, PSMG1, NAA15, CKS1B, GPN3, SRPRB, MRTO4, AIMP1, WDR12, CENPN, BUB1, APOO

Set: Wortmannin
